Gene list: A549 PFI-1 10NM 72H
Species: Homo sapiens
Database: Enrichr library Sciplex Drug Perturbation Signatures 2025
Set type: genes differentially expressed after treatment with a drug or compound
Resource: https://jaspar.elixir.no/

Up-regulated or higher (500):
ABCC3 ABCC4 ABL1 ABLIM1 ACOT9 ACSL3 ACYP2 ADAM10 ADD3 AGAP1 AGR2 AKAP12 AKT3 ALCAM ALDH3A2 AMBRA1 AMIGO2 ANK3 AP3B1 ARF4 ARFGEF3 ARHGAP26 ARHGAP42 ARHGEF12 ARHGEF28
ARID2 ARIH1 ARL17B ARMC9 ARSL ASPH ATP9A ATXN3 AVPI1 AXL BAIAP2L1 BAZ1A BCAS1 BCL9L BHLHE40 BMERB1 BMPR1B BRD2 BTBD1 BTBD9 C1D C5 CA12 CACNA1D CACNB2
CADM1 CALU CAMK2D CAMK2N1 CAMSAP2 CBFA2T2 CCDC146 CCDC57 CCNYL1 CD109 CD55 CD99L2 CDC123 CEP83 CEP85L CFH CHGB CHSY1 CLDN2 CLINT1 CMC1 CNKSR2 CNTNAP3 CNTNAP3B COPA
COQ10B CORO1C CP CPEB2 CPEB4 CPLANE1 CPSF6 CREB3L2 CSGALNACT1 CSNK1D CTSL CUL3 CYP20A1 CYP24A1 CYSTM1 CYTH1 DAPK1 DAZAP2 DCBLD2 DDIT3 DENND11 DENND1A DENND5B DIPK1A DKK1
DNAAF9 DNAJB14 DNAJC7 DOCK5 DOCK7 DPYD DSG2 DSTN DUSP4 DUSP5 EDN1 EEF1A1 EEF2 EFNA5 EGR1 EHBP1 EHD2 ELF3 ELL2 ELOF1 EML4 ENOSF1 ENSA EPAS1 EPB41L5
ERO1B ERRFI1 ESYT2 ETF1 ETNK1 EVA1C EVL EXOC6B EZR FAM107B FAM120A FAM168B FAM177A1 FAM234A FANCC FARP1 FARP2 FAT3 FBXL17 FBXL20 FBXO11 FBXO17 FBXW11 FCGBP FGA
FGB FGG FILIP1 FN1 FNDC3A FOS FOSL1 FOXN2 FOXO1 FOXP1 GBE1 GFPT1 GLG1 GLIS3 GNAI1 GOLGA2 GOLGA3 GOLM2 GPCPD1 GPRC5A GRAMD1A GRAMD1B GRB14 GRID1 GSR
GTF2IRD2B GULP1 HDLBP HEATR5B HGSNAT HILPDA HM13 HNRNPUL1 HSF1 HSP90B1 HUWE1 IER5L IGF1R IGFBP3 IGFBP4 IGSF1 IL18 IL1R1 IQGAP2 IRAK1 IRF2BP2 ITGA3 ITGAV ITGB1 ITGB4
ITGB5 ITPRIPL2 JMY KAT6B KCNK1 KDELR1 KIF21A KLF13 KLF3 KLHL15 KYNU LATS2 LGSN LIMA1 LIMCH1 LIPH LMCD1 LNX1 LOC102724023 LPGAT1 LRBA LRCH3 LTBP1 LYPLA1 MACROD2
MALT1 MAML3 MAN1A2 MAP2K1 MAP2K5 MAP3K14 MAP3K5 MAP3K8 MAP4K3 MAPK6 MARK3 MCEE MCU MED29 MEF2D MEGF9 MGLL MINDY2 MIPOL1 MMAB MON2 MORC2 MRPL41 MSI2 MTCL2
MTHFD1L MTUS1 MUC5AC MUC5B MYADM MYL6 MYO1D NAPG NBEA NCOA1 NCOA3 NCOA7 NDFIP1 NEB NEDD9 NFAT5 NFE2L2 NFX1 NHERF2 NKTR NOSTRIN NR1D2 NR4A1 NR4A2 NR4A3
NRP1 NSMAF NUMB NVL ODR4 OGA OGT OSBPL1A OSMR OXSR1 P4HB PALS2 PAPPA PATJ PAWR PCBP2 PCDH9 PCED1B PCMTD1 PCNX2 PCNX4 PDE10A PDE3A PDE7B PDE8A
PDIA3 PDIA4 PDIA6 PDK4 PDLIM5 PDS5A PELI2 PER2 PGRMC2 PHKB PHLDB2 PIBF1 PIK3CB PISD PKP4 PLA2R1 PLAUR PLCB1 PLCB4 PLEKHA5 PLEKHG2 PM20D1 POC1B PON2 PPIA
PPIB PPP1R12A PPP1R12B PPP4R3A PRG2 PRKCSH PRKD1 PRKRA PTGS2 PTK2 PTPN12 PTPRH PTPRM PTTG1IP RAB11FIP3 RAB1A RAB6A RABGAP1L RACK1 RAI1 RALGAPA1 RAP1B RAP1GAP2 RAPH1 RARRES1
RASSF8 RBM39 RBMS2 RBPJ REPS1 RERE RHEB RHOA RHOBTB1 RHPN2 RICTOR RIMKLB RIN2 RNF168 RNF169 RNF19A RPL15 RPL18 RPL28 RPL30 RPL31 RPS16 RPS17 RPS27 RPS8
RRBP1 RSPRY1 RUSC2 SBF2 SCFD1 SCMH1 SEC24D SEMA3C SENP6 SEPTIN6 SETD3 SFTPA2 SHANK2 SKIL SLC10A7 SLC16A3 SLC20A1 SLC22A3 SLC2A3 SLC35F5 SLC38A2 SLC38A9 SLC7A11 SMAD2 SMC5
SMIM14 SMOC1 SMURF1 SMURF2 SNAP25 SNTB2 SNX29 SOS1 SOS2 SOX4 SPATA6L SRFBP1 SRPK2 SSR2 ST8SIA4 STK39 STRN3 STX2 STX5 SUPT6H SVEP1 SYAP1 SYT1 TACC1 TACC2
TAF2 TANC2 TBCK TCF25 TDRD3 TENM3 TES TFPI TM4SF1 TM4SF20 TM4SF4 TM9SF3 TMEM156 TMEM165 TMEM263 TMEM41B TMEM87A TMEM87B TMOD3 TNFRSF10B TNFRSF1A TNFSF15 TNRC6B TNS3 TPM4
TPT1 TRA2A TRERF1 TRIM33 TRPC4AP TSG101 TSKU TSPAN3 TTC28 TTC3 TTC39B TYW5 UACA UBAP2 UBE2E1 UBE2K UBE2Q2 UBE4B UBP1 UBTF ULK2 UNC5D UNK USP36 USP53
VCAN VDAC2 VKORC1L1 VMP1 VOPP1 VPS8 WASF2 WDR35 WIPI1 WSB1 XBP1 XPR1 YBX3 YWHAG YWHAZ ZBTB1 ZBTB11 ZBTB38 ZBTB44 ZFC3H1 ZNF207 ZNF33A ZNF346 ZNF518A ZNF644

Down-regulated or lower (499):
ILKAP, AP2S1, CTSD, RAD21, TRAPPC9, SETD5, ASCC3, SMG1, TEAD1, LDHA, KIF11, ATXN2, PTGES3, CARS1, IREB2, ELOVL6, AP1M2, ATP5MC2, FDPS, PRPF40A, CXXC1, FIGN, LRP1B, NEDD8, CDC27,
GPHN, ADCY8, MUSK, ARHGAP24, KRT81, LARP1, VPS72, SH3RF1, TBC1D14, BAZ1B, SQSTM1, PDE4D, PSMC5, KIF4A, TBL1XR1, INPP4A, GPATCH8, GCLM, CYFIP2, LAMC1, ASPM, LLGL2, EDF1, NRCAM, EBF1,
PPIG, SUSD6, PPM1H, USP47, MEIS2, WDR62, PTBP3, DYNC1H1, ARPC5, ALDH2, EGFR, RPL23A, BCL6, MKI67, DCLK2, CUX1, BRIP1, PPP2R5E, G6PC3, GAPDH, MPG, UBE2R2, GDI2, RPLP2, ALDH3A1,
POLA1, PDCD6IP, PFN1, RAB10, AHI1, PTPRS, PLA2G4A, CNOT10, EPHX1, NR6A1, MTREX, AFAP1, HSP90AA1, KPNB1, AKAP6, RECQL, ENO1, FTL, DTNB, POU2F1, CHD8, STAG2, POLR1A, MELK, WAC,
LBR, SKIC3, NHSL1, AFTPH, SERPINE1, SCD, NEIL3, TCF12, FLNA, PCSK5, ATP5MC1, EIF5AL1, WDR45, TRIP12, LMBR1, ZMYM4, SLC35F3, UGDH, R3HDM1, ANKRD11, THSD4, TET3, APP, SLC3A2, FGD6,
PSME4, SLC39A11, MYOF, CHST11, CEP20, SNX5, CLIP1, NCOR1, ANKRD52, RAD51B, SRSF4, PHACTR4, HELLS, EMC10, OLA1, IARS1, PTMS, ZNF780B, KNL1, GTSE1, CDKAL1, HGD, USP24, FADS2, CYRIB,
MAP7, UBE2D2, TSC22D1, TOM1L1, ZNF652, CPLX2, USP34, POLK, ATP2B1, CTNNB1, SUMO2, EPRS1, ARL4C, RAD18, SLC25A13, METTL15, CYP4F3, RPLP0, CEACAM6, PALLD, TUBA1B, DPY19L1, DDX10, GALNT11, ACACA,
SIN3A, CALM1, TRIM24, SRPK1, LIN9, KRT7, PUM3, GNPDA1, POLE2, RGS20, NCAPG2, ZMYND8, MCM4, PTBP2, TGOLN2, DIAPH3, UBE2I, KIF5B, ROCK2, KDM2A, AKR1C3, SMAD3, MBD5, VPS35L, RBL1,
IQGAP1, PRRC2C, RNF115, FLNB, GPX2, GALNT10, TMPO, CALR, CST3, SRBD1, GPC6, DIAPH1, ANP32B, PSMD2, CD44, MASTL, RNF213, TOPBP1, RPS12, UBE3C, LARS2, ABCC1, AOPEP, KMT2A, KLHL8,
RFX7, ZNFX1, AKR1B1, ANO6, WDHD1, MRTFA, GPR39, GCLC, REV3L, PHGDH, DLGAP3, PTDSS1, CPNE4, CENPF, GNA13, PPP2R2D, MYO9B, SPECC1, NFATC2IP, SBNO1, TPR, EIF4G1, SPTBN1, SINHCAF, ACLY,
BICDL1, SPIDR, EXOC4, MED13L, S100A10, FMNL2, TTC7A, COX8A, CMTM4, CELF1, CEMIP2, JMJD1C, KNTC1, CTBP2, MYCBP2, ARFGEF2, UBB, HNRNPU, PCDHB16, PRRC2B, RBM15, NSMCE2, PTGR1, AKR1B10, FAM13A,
ARL6IP1, GPR107, DHX15, IKBIP, CCDC137, TOP2A, OSBPL10, TESC, XRCC6, BPTF, LRRC58, TUBB, SQLE, RPLP1, VPS13B, WDFY1, NQO1, FGD4, SCAF11, KPNA6, ARHGAP35, SLC6A6, TASP1, SFT2D2, SLC4A2,
ANXA4, FANCI, CSE1L, MPP3, DOCK1, SIPA1L3, SEPTIN9, HSPA4, UBA2, CENPP, NRIP1, PPM1D, PSD3, GFM1, PRELID2, UCK2, PTPN13, SPATA17, RRAS2, BFAR, RPH3AL, HIF1A, TTC27, ADAM9, PDE6D,
ERGIC1, ADAR, CNTN1, COG7, BRAF, DCAF7, DNM1, THADA, DNAJC5, OSTM1, RPL37A, TJP1, LAMB1, ANKRD26, SUMF1, RBPMS, MAD1L1, ZFP64, RTN4, CCT3, RNF216, ITCH, SIK3, SLC6A4, SS18,
FMN1, GTF2F2, ABTB2, SHLD2, WWOX, SLC7A5, KRT18, RARB, PRKDC, TASOR2, STK24, SP3, CD63, IMMP2L, WWC1, PPP3CA, LGR4, STX8, NAA25, MYO10, ADNP, NUP210, YWHAB, POM121C, SEL1L3,
PRR11, AKR1C1, MORC4, SLIT3, ACOD1, RORA, ANKLE2, NOTCH3, ACTN4, UBC, SLC2A6, DHRS3, ELP4, VSIG10, USP7, CLPTM1, RHBDF2, PKM, ENAH, PRKCA, HERC2, AEBP2, CEP350, TNRC18, MYO19,
DST, HACD3, UBE2H, DIAPH2, CLTC, POTEF, TRIM37, TANK, CEP128, KANSL1, FTH1, SNRPB, PAPOLA, BRCA1, CDK5RAP2, PROC, PLEKHH2, JADE3, MCM10, IPO9, CLASRP, FAM222B, IPO11, MGST1, ABTB3,
FAM168A, EEIG1, BABAM2, WWTR1, KRT8, NACC2, MEIS3, PA2G4, PEAK1, TRIM28, AKAP13, ALDH1A1, GRIN2B, SKA2, ARID4B, RC3H1, TBCD, ATXN1, ASXL1, XPO1, TRPM7, SRRM2, S100A6, DOCK10, NINL,
PTPN11, GPR135, PBX3, USP32, SLC1A5, ASAP1, PRDX1, ATAD5, AP2B1, CAPZB, TPM3, UBL4A, SFPQ, NEDD4L, SLC25A2, LRIF1, VCP, JPT1, TBC1D5, PLEKHA6, MIS18BP1, NR3C1, SASH1, SYNE1, SHMT1,
UBE2E2, GNAQ, IGF2BP3, RPL8, DDX46, RBM47, CCT4, ALG8, PCCA, FDFT1, SKP1, TMCC1, PTMA, NPM1, TPI1, CERS6, POLR2B, PPM1G, ABCC2, PRAG1, NUCB1, NUDC, AKR1C2, TRAF3
